# Maps Pharmacological Mcc Slamseq GSE147816 1

Organism: Homo sapiens
Source: Enrichr library RNAseq Automatic GEO Signatures Human
Set type: genes differentially expressed between conditions of a GEO RNA-seq study

Up-regulated or higher (250):
ADD3, AHDC1, AHI1, AIG1, AKAP9, ALKBH8, AMER2, AMMECR1, AMOTL1, ANGEL1, ANKRD36B, ANXA2R, ARID4A, ARID5B, ASPM, ATIC, ATP6V1E1, ATP6V1H, AUTS2, B3GAT1, BCAR1, BCL11A, BCL2, C12orf56, C8orf44,
C9orf72, CAMSAP2, CASZ1, CATSPERH, CCT4, CD59, CDC42BPA, CFAP57, CHD9, CHMP2B, CHN1, CHORDC1, CLOCK, COLEC11, COMMD6, COX7A2L, CPE, CRB1, CTNNB1, CTTNBP2NL, CXXC4, CYP1B1, DCX, DDIT3, DSEL,
DUT, DYRK2, EBF2, EID2, ELAVL4, ESRRG, ETV1, FAM111B, FAM120B, FANCF, FBXO15, FHL5, FIGN, FOXN3, GADD45A, GFI1, GHDC, GMFB, GORASP2, GPR19, GRAMD4P3, GRIA2, GTF2E2, GUCY1A2, HDAC2,
HDDC2, HERC5, HIPK2, HLX, HNRNPA0, HNRNPA2B1, HOXA5, HOXB13, HOXD8, HTN1, ID2, IGFBP5, IGFBP7, IGFBPL1, IL7, ILDR1, ILDR2, INSM1, IRF2BPL, ITM2B, KCNH7, KDELR2, KICS2, KIF5C, KPNA5,
KRT222, LDHA, LINC02693, LONRF2, LRFN5, LRRIQ1, LSM14A, MACIR, MAP1B, MARCHF5, MARCKS, MDC1, METTL23, MEX3A, MORF4L1, MOV10, MRPL17, MRPL22, MSH5-SAPCD1, MTMR6, MTUS1, MYCL, NAALAD2, NAT10, NDFIP1,
NEFL, NEFM, NEGR1, NEUROD1, NFYA, NLRC4, NOAZFP, NOC3L, NR2F1, NRIP1, NTPCR, NUSAP1, NUTF2, ODAD4, ONECUT2, OSBPL10, PABPC5, PARG, PARP8, PATE2, PBX3, PCDH8, PCDHGA10, PDE4D, PDGFRL,
PGLS, PKHD1, PKM, PMAIP1, PNISR, POLR1D, POU3F2, PPP2R1A, PRAG1, PRKAB2, PRKXP1, PTPRT, RAB30, RASEF, RASSF5, RBFOX2, RBMX2, RGR, RHEB, RND3, RNF11, RNF43, RP11-1264N5.1, RP11-47I22.4, RP11-574K11.31,
RSL24D1, RTL8B, RUBCNL, RUNX1T1, SACS, SAXO6, SBK1, SDF2, SEMA6A, SEPHS1, SERTAD4, SERTAD4BP, SESN3, SH3KBP1, SHOX2, SHROOM2, SHROOM3, SIPA1L2, SLC16A1, SLC17A6, SLC30A8, SLC35D4, SLC5A8, SLC9A4, SLCO4C1,
SMAD9, SMAP1, SMARCA1, SMC2, SMDT1, SNAP25, SORBS2, SOX4, SPC25, SPCS3, ST6GALNAC5, ST8SIA3, STC1, STUM, SYN3, SYT4, TANC2, TBPL1, TCEAL9, TEFM, TIFA, TLE3, TLNRD1, TMPRSS11BNL, TNRC6C,
TOPORS, TOX, TOX3, TRIM32, TRMT6, TYW3, UBE2G1, UBE2O, UBE2R2, UFL1, UQCC5, UTP3, VASH2, VPS13D, VPS50, WFDC2, WWC2, ZBED3, ZFAND3, ZMAT1, ZNF337, ZNF420, ZNF518A, ZNF608, ZNF781

Down-regulated or lower (250):
HINFP, DNAH10OS, TPTE2P1, RSAD2, ZNF442, GMFG, FKBP10, GPAM, PDE11A, CES4A, CARM1LP, ERBB3, ETS2, PLD4, TMC4, ABTB3, NPIPB5, BRICD5, P4HB, ERBB2, BMAL2, DNAH3, RIN1, IZUMO1, TRAF7,
GAMT, EP400P1, PCYT1A, C19orf73, KLHL36, AGAP5, CGREF1, CHRNA3, CCDC24, LDHAL6A, L3MBTL3, AC019109.1, POLE, NXPH3, MCOLN3, SIRT7, DPM1, RP11-690G19.4, NCOA2, DACT3, CHI3L1, ACSF3, ZZEF1, TMC5, P2RX6,
MED28, AIMP2, ATAD3C, GBP6, SLC35E1, TMEM117, TRAPPC8, ELF1, HOATZ, CYSLTR2, TARBP1, POR, GALNT17, SALL4, BICDL2, SEC14L6, DENND4C, SH3PXD2A, MPP7, CALCOCO2, CSTL1, MSRB3, CCDC142, ICAM1, SLC4A4,
ERCC1, CYP20A1, HDAC6, CENPA, ZNF169, NIPAL1, CYB561, TNS4, UPK3BL1, SLC30A2, RP11-290L7.5, MRO, PEX7, CLN8, POMZP3, BMPR1A, KANK2, MARCHF9, GALNT15, YY1AP1, KLC2, HTR5BP, CELSR2, HOXC4, HOOK2,
TCHH, APC2, RGL4, IFITM10, KCNK6, ZNF101, CLSTN3, HOGA1, ARID3A, MMP23B, NDE1, GPNMB, CSF3R, AL049794.1, PGF, DNMT3B, RNF170, SLC25A43, SOCS5, RP11-737O24.3, PTPN2, AK1, DAND5, RP1-274L7.4, SEH1L,
PDP1, THRA, RHEX, OSBP2, STK33, METTL2A, GATA6, CC2D1A, RP11-497H16.7, PTPRS, GDF11, SIK3, MS4A2, NSD1, TTC8, RNF223, RP5-862P8.2, AP4S1, PFKFB4, IL2RG, SPATA3, NFATC1, PACS1, FAR2P4, SCN1B,
RFLNB, SYTL2, CLDN4, AAK1, NSMF, IMPG2, ITPRIPL1, CNNM1, TUBA5P, SAPCD2, SGCE, MAP7D3, ZCCHC4, RNF6, NSUN4, FAM149A, CRLF3, VRTN, ARL10, ARHGEF12, RNF212B, TMEM192, PDE6B, RP11-529J17.3, LY6G5B,
MLXIPL, METRN, GDPD1, RAB3B, AVPR1A, BACE1, SOCS2, PNPLA2, PAX5, BCORP1, UBXN11, ING2, COX15, RASGRP4, GLS, PPIL6, SLC1A2, TRIM5, RP11-290L1.4, TASP1, FAM110D, GK5, ZNF782, MCCC1, DUSP18,
PHF23, RP11-365F18.3, SHE, KRT18P59, CAMK2N1, GINS3, ARRDC1, RIMS1, RPL17, OGFR, MGAT3, RFX1, ANKRD13D, CYP2B6, MPC1, NADK, FBLN5, DNAI4, FHIP2B, IFI30, NFIX, SETDB1, MGLL, CTD-2192J16.17, USP9Y,
CCDC88B, THY1, WDR12, LRRN2, TMT1A, SFRP1, SAMD1, PLA2G10, NOS3, FARP1, VWA1, RP5-1187M17.10, ZNF141, CHDH, RP11-429P3.2, DUSP8, ZNF618, FIMP1, IL10, BRMS1L, DDI2, ZBTB5, SULT1A1, FBXL12, MPV17L2

Study: GSE147816
